# MGS543 Human mixed sex deltoid muscle v heart GSE7307

Organism: Homo sapiens
Source: Enrichr library SysMyo Muscle Gene Sets
Set type: genes differentially expressed in disease samples or models against controls
Resource: http://sys-myo.rhcloud.com/

Up-regulated or higher (171):
ABCA5, UTP11, THAP1, MYBPC1, CNEP1R1, EPS15, CLIP4, ECPAS, MYOZ1, RABGGTB, MTIF2, CACNG1, PLAAT1, KPNA3, RYR1, MYH2, JPT1, HOXA9, PLCD4, IDI2, AGL, SEH1L, RANBP2, LMCD1, TWNK,
DUSP13B, ANKRD28, RRM2B, OPTN, TBX15, NEDD4, UBE2G1, BIN1, SMPDL3A, CACNA1S, PYGM, C1orf21, EIF3J, PPM1B, SYNC, DMXL1, PPP3CC, PRKCQ, C12orf75, ANOS1, TRDN, SPPL2A, COPS2, MYH1, PPP3CB,
DHX29, ANO5, BPGM, USP13, CPSF3, POLR2B, AMZ2, MIOS, USP38, NGLY1, P2RY2, TNNC2, AGPAT5, RNF34, PCMTD1, SERBP1, UTP4, MTERF4, PFKFB1, RP11-451G4.2, RABEP1, ASNSD1, HOXA7, STAC3, NAA35,
RALGAPA2, AMPD1, KIF1B, UBE3A, SLC2A5, MYBPC2, HAT1, CUL1, CCDC91, PKIA, MYF6, ATG2B, MYL1, IDI1, RPF2, TSN, SIX1, RP11-758H9.2, NPEPPS, PHKA1, PYGO1, AHCTF1, AMMECR1L, MEF2C, TNNT1,
IPO5, MAN2A1, NUDT9, RTN2, HOXD8, KLHL40, MAP2K1, RP3-425C14.4, RP11-164P12.5, KATNA1, GRSF1, IL17D, ARX, PHKB, MRLN, IMPA2, ASB5, PSMC2, FEZ2, UBR2, TATDN1P1, HACL1, RP11-517B11.7, CLCN4, HDAC4,
CACNB1, ABCF1, DPM1, CUL3, EGF, NEB, NARS2, DDX59, UFSP2, FAM174A, RP1-193H18.2, RPUSD4, LRP1B, ODC1, KLHL41, FBP2, RWDD2B, GPBP1, CASQ1, PSMA5, SLC24A3, SMTNL1, PTP4A1, RNF128, TNNI1,
XPO4, NAA50, SMIM20, WAPL, CA3, SRP54, WDR47, MTREX, TNNI2, CUTC, IGDCC4, SYPL2, PEX2, PPDPFL, TRIAP1, CUL5, TMEM38A, KBTBD4, LSMEM1, MACO1, SEPHS2

Study: GSE7307
